CPC006 MCF7 6H-pp-110-22.2
Homo sapiens, Enrichr library LINCS L1000 Chem Pert

Set type: genes differentially expressed after treatment with a drug or compound
Resource: https://clue.io/

Up-regulated or higher (78):
- ABI2 (abl interactor 2)
- ACSF2 (acyl-CoA synthetase family member 2)
- ADCY9 (adenylate cyclase 9)
- ADD3 (adducin 3)
- AKAP13 (A-kinase anchoring protein 13)
- AKT1 (AKT serine/threonine kinase 1)
- AP3B1 (adaptor related protein complex 3 subunit beta 1)
- ARHGAP35 (Rho GTPase activating protein 35)
- BCL7C (BAF chromatin remodeling complex subunit BCL7C)
- BHLHE40 (basic helix-loop-helix family member e40)
- BIRC2 (baculoviral IAP repeat containing 2)
- CAMK2B (calcium/calmodulin dependent protein kinase II beta)
- CAPN1 (calpain 1)
- CAPN10 (calpain 10)
- CARMIL1 (capping protein regulator and myosin 1 linker 1)
- CASKIN2 (CASK interacting protein 2)
- CASP6 (caspase 6)
- CCR1 (C-C motif chemokine receptor 1)
- CDKN2D (cyclin dependent kinase inhibitor 2D)
- CENPN (centromere protein N)
- CLASP2 (cytoplasmic linker associated protein 2)
- CLCNKB (chloride voltage-gated channel Kb)
- CLEC4A (C-type lectin domain family 4 member A)
- COPS8 (COP9 signalosome subunit 8)
- CUL5 (cullin 5)
- DYNC1LI2 (dynein cytoplasmic 1 light intermediate chain 2)
- EBP (EBP cholestenol delta-isomerase)
- EI24 (EI24 autophagy associated transmembrane protein)
- EIF1AX (eukaryotic translation initiation factor 1A X-linked)
- ELP4 (elongator acetyltransferase complex subunit 4)
- EPHX2 (epoxide hydrolase 2)
- EPOR (erythropoietin receptor)
- ERG28 (ergosterol biosynthesis 28 homolog)
- ESM1 (endothelial cell specific molecule 1)
- EXD3 (exonuclease 3'-5' domain containing 3)
- FAM182B (family with sequence similarity 182 member B)
- FBXO7 (F-box protein 7)
- FBXO9 (F-box protein 9)
- FRS2 (fibroblast growth factor receptor substrate 2)
- GAR1 (GAR1 ribonucleoprotein)
- GOLGA2 (golgin A2)
- GPD2 (glycerol-3-phosphate dehydrogenase 2)
- GPER1 (G protein-coupled estrogen receptor 1)
- GTF2H3 (general transcription factor IIH subunit 3)
- H1-10 (H1.10 linker histone)
- HSD17B10 (hydroxysteroid 17-beta dehydrogenase 10)
- INTS3 (integrator complex subunit 3)
- ITGB4 (integrin subunit beta 4)
- KCNK5 (potassium two pore domain channel subfamily K member 5)
- KIR2DS5 (killer cell immunoglobulin like receptor, two Ig domains and short cytoplasmic tail 5)
- KRIT1 (KRIT1 ankyrin repeat containing)
- LINC03124 (long independently transcribed non-coding RNA 3124)
- MACIR (macrophage immunometabolism regulator)
- MAPKBP1 (mitogen-activated protein kinase binding protein 1)
- NPHP4 (nephrocystin 4)
- NPRL3 (NPR3 like, GATOR1 complex subunit)
- NR0B2 (nuclear receptor subfamily 0 group B member 2)
- NR4A3 (nuclear receptor subfamily 4 group A member 3)
- NRSN2 (neurensin 2)
- ODR4 (odr-4 GPCR localization factor homolog)
- OXA1L (OXA1L mitochondrial inner membrane insertase)
- P4HA2 (prolyl 4-hydroxylase subunit alpha 2)
- PDE4DIP (phosphodiesterase 4D interacting protein)
- PPIA (peptidylprolyl isomerase A)
- PPP2R5D (protein phosphatase 2 regulatory subunit B'delta)
- PROS1 (protein S)
- PRR14 (proline rich 14)
- PXMP2 (peroxisomal membrane protein 2)
- QKI (QKI, KH domain containing RNA binding)
- RAD50 (RAD50 double strand break repair protein)
- SPAG7 (sperm associated antigen 7)
- SYNE2 (spectrin repeat containing nuclear envelope protein 2)
- SYNRG (synergin gamma)
- TAF1A (TATA-box binding protein associated factor, RNA polymerase I subunit A)
- TAOK2 (TAO kinase 2)
- TLCD3A (TLC domain containing 3A)
- ZNF451 (zinc finger protein 451)
- ZNF821 (zinc finger protein 821)

Down-regulated or lower (84):
- ACAT1 (acetyl-CoA acetyltransferase 1)
- ADAMTS8 (ADAM metallopeptidase with thrombospondin type 1 motif 8)
- ALDOA (aldolase, fructose-bisphosphate A)
- ALDOB (aldolase, fructose-bisphosphate B)
- ALOX12 (arachidonate 12-lipoxygenase, 12S type)
- ANGPTL2 (angiopoietin like 2)
- ANKRD36BP2 (ankyrin repeat domain 36B pseudogene 2)
- AP1M2 (adaptor related protein complex 1 subunit mu 2)
- APOE (apolipoprotein E)
- AQP3 (aquaporin 3 (Gill blood group))
- ARHGAP28 (Rho GTPase activating protein 28)
- ASGR1 (asialoglycoprotein receptor 1)
- ATP6V1D (ATPase H+ transporting V1 subunit D)
- ATP8B4 (ATPase phospholipid transporting 8B4 (putative))
- BATF (basic leucine zipper ATF-like transcription factor)
- BRCA2 (BRCA2 DNA repair associated)
- BSPRY (B-box and SPRY domain containing)
- CA12 (carbonic anhydrase 12)
- CADM4 (cell adhesion molecule 4)
- CBFA2T2 (CBFA2/RUNX1 partner transcriptional co-repressor 2)
- CCL13 (C-C motif chemokine ligand 13)
- CDC40 (cell division cycle 40)
- CEP85 (centrosomal protein 85)
- CHMP6 (charged multivesicular body protein 6)
- CHTOP (chromatin target of PRMT1)
- CLASP2 (cytoplasmic linker associated protein 2)
- CLPTM1 (CLPTM1 regulator of GABA type A receptor forward trafficking)
- CMPK1 (cytidine/uridine monophosphate kinase 1)
- CPNE3 (copine 3)
- CTDP1 (CTD phosphatase 1)
- CYLD (CYLD lysine 63 deubiquitinase)
- DENND6B (DENN domain containing 6B)
- DNAJC1 (DnaJ heat shock protein family (Hsp40) member C1)
- DOP1A (DOP1 leucine zipper like protein A)
- DPP6 (dipeptidyl peptidase like 6)
- DRAM1 (DNA damage regulated autophagy modulator 1)
- DSG2 (desmoglein 2)
- EED (embryonic ectoderm development)
- ELOC (elongin C)
- EML3 (EMAP like 3)
- ESRRA (estrogen related receptor alpha)
- EZH1 (enhancer of zeste 1 polycomb repressive complex 2 subunit)
- FAM13A (family with sequence similarity 13 member A)
- FANCC (FA complementation group C)
- FGF5 (fibroblast growth factor 5)
- FKBP4 (FKBP prolyl isomerase 4)
- FNBP1 (formin binding protein 1)
- FOXO1 (forkhead box O1)
- GAPDH (glyceraldehyde-3-phosphate dehydrogenase)
- GFRA2 (GDNF family receptor alpha 2)
- GGTLC2 (gamma-glutamyltransferase light chain 2)
- GH1 (growth hormone 1)
- GIP (gastric inhibitory polypeptide)
- GORASP2 (golgi reassembly stacking protein 2)
- GPC4 (glypican 4)
- GRIA3 (glutamate ionotropic receptor AMPA type subunit 3)
- GRIN2C (glutamate ionotropic receptor NMDA type subunit 2C)
- GRM2 (glutamate metabotropic receptor 2)
- HEBP1 (heme binding protein 1)
- HERC6 (HECT and RLD domain containing E3 ubiquitin protein ligase family member 6)
- HLF (HLF transcription factor, PAR bZIP family member)
- HLTF (helicase like transcription factor)
- HSPH1 (heat shock protein family H (Hsp110) member 1)
- ICAM3 (intercellular adhesion molecule 3)
- IGHM (immunoglobulin heavy constant mu)
- KIF14 (kinesin family member 14)
- KIF5C (kinesin family member 5C)
- KLHL21 (kelch like family member 21)
- LPGAT1 (lysophosphatidylglycerol acyltransferase 1)
- MELK (maternal embryonic leucine zipper kinase)
- NAXD (NAD(P)HX dehydratase)
- NIPSNAP2 (nipsnap homolog 2)
- NREP (neuronal regeneration related protein)
- NUSAP1 (nucleolar and spindle associated protein 1)
- POLD4 (DNA polymerase delta 4, accessory subunit)
- RXYLT1 (ribitol xylosyltransferase 1)
- SESN1 (sestrin 1)
- SH3BP5 (SH3 domain binding protein 5)
- SLC52A1 (solute carrier family 52 member 1)
- SLF2 (SMC5/6 complex localization factor 2)
- SPEN (spen family transcriptional repressor)
- TUBB6 (tubulin beta 6 class V)
- WDR83OS (WD repeat domain 83 opposite strand)
- ZNF586 (zinc finger protein 586)
